IGF1R DRUGINHIBITION MOUSE GSE14024 SAMPLE 2041
Mus musculus, KEA3, kinase perturbations GEO library

Content: genes that change after a single kinase is perturbed (GEO study)

Genes (428):
Erg28, Lockd, Lrrc8b, Hpf1, Snhg26, Selenoh, 2700099C18Rik, 2810408I11Rik, Pclaf, 4930503L19Rik, 4930579G24Rik, Dubr, 5430435K18Rik, 9430037O13Rik, A130009I22Rik, A130040M12Rik, A330075M08Rik, Sgcd, Acat2, Acsl5, Adam8, Ahcy, AI506816, AI607873, Alcam,
Alyref2, Amd1, Anln, Anp32e, Aqp1, Areg, Arhgap11a, Arhgap18, Arl4c, Asf1b, Asns, Aspm, Atp10a, Aurka, Aurkb, BC023969, BC030867, BC055324, Birc5, Blm, Bora, Bpifc, Brca2, Bub1, Bub1b,
C230007H23Rik, Cip2a, C80425, C80889, Ca6, Casp8, Ccdc25, Ccna2, Ccnb1, Ccnb2, Ccnd1, Ccne1, Ccne2, Ccnf, Cd200, Cd300lb, Cd44, Cdc14b, Cdc20, Cdc25b, Cdc25c, Cdc6, Cdca2, Cdca4, Cdca5,
Cdca7, Cdca8, Cdk1, Cdkn3, Cenpa, Cenpe, Cenpf, Cenpi, Cenpk, Cenpl, Cenpm, Cenpn, Cenpp, Cenpq, Cenpt, Cenpw, Cep55, Cgas, Chac1, Chek1, Chek2, Cit, Ckap2, Ckap2l, Ckap4,
Cks1b, Cks2, Crabp1, Crisp1, Csgalnact1, Csn3, Cth, Cyb5r1, Cyp2f2, Cyp51, Cytip, D17Ertd165e, D17H6S56E-5, D1Ertd564e, Macir, Dck, Dctd, Ddias, Ddx39a, Depdc1a, Depdc1b, Depdc7, Dhcr24, Dhcr7, Dhfr,
Diaph3, Dis3, Dkc1, Dnajc15, Dnajc9, Dner, Dnmt1, Dpt, Dscc1, Dtl, Dusp4, Dusp5, Dusp6, E2f7, E2f8, Ect2, Eef1e1, Elovl6, Eme1, Ercc6l, Ereg, Eri1, Ermp1, Espl1, Etv1,
Etv5, Fabp5, Fam111a, Fam171b, Fap, Fbxo5, Fen1, Fez1, Fignl1, Flrt2, Flrt3, Fosl1, Fxyd5, G2e3, Gale, Gas2l3, Gask1b, Gch1, Gemin6, Gen1, Gins1, Gins2, Gm6682, Gm7334, Gmnn,
Gnb4, Gpr149, Gpt2, Gsto2, Has2, Haspin, Hat1, Haus3, Haus6, Havcr2, Hbegf, Hectd2, Hells, Hirip3, H2ac23, Hmga1b, Hmgb2, Hmgb3, Hmgcr, Hmgcs1, Hmgn2-ps1, Hmgn5, Hmmr, Homer1, Hsd11b1,
Hsd17b7, Id4, Idi1, Ier3, Ifi202b, Ifi204, Il33, Il1rl1, Il6, Incenp, Insig1, Iqgap3, Itga6, Jpt2, Junos, Kcnk2, Kif11, Kif18a, Kif18b, Kif20a, Kif20b, Kif22, Kif23, Kif2c, Kif4,
Klf5, Klk8, Knl1, Knstrn, Kntc1, Kpna2, Lbr, Lcn2, Lig1, Lin54, Lipg, Lmnb1, LOC100504837, LOC100505168, Lrp8, Lrr1, Lrrc59, Lsm2, Lsm5, Lss, Ltv1, Lyar, Mad2l1, Mastl, Mbtps2,
Mcm2, Mcm3, Mcm4, Mcm5, Mcm6, Mcm7, Mcm8, Melk, Mex3b, Mis18a, Mis18bp1, Mki67, Mlf1, Mmp9, Mms22l, Mrps22, Ms4a4d, Msmo1, Mtbp, Mthfd2, Mtm1, Mvd, Nav3, Ncapd2, Ncapd3,
Ncapg, Ncapg2, Ncaph, Ndc1, Ndc80, Nek2, Ngef, Nhp2, Noct, Nop56, Nop58, Nppb, Npr3, Nudt21, Nuf2, Nup107, Nup35, Nup37, Nup43, Nup85, Nusap1, Odc1, Oip5, Orc2, Orc6,
Pals2, Paqr3, Parpbp, Pbk, Pcna, Pdss1, Phf10, Phlda1, Pla2g4a, Plaur, Plk1, Plk4, Pola1, Pold1, Pole, Pole2, Ppa1, Prc1, Prim1, Prim2, Prkcb, Prkg2, Prps1, Prr11, Psat1,
Psph, Ptgs2, Pttg1, Pwwp3b, Pycr1, Racgap1, Rad1, Rad18, Rad51, Rad51ap1, Rad54l, Ramp3, Ranbp1, Rasa1, Rbl1, Rbmx2, Rbpj, Rdh11, Rfc4, Rfc5, Rgs16, Rnd3, Rnf125, Rnf183, Rpa3,
Rps6ka6, Rrm2, Sack1d, Sass6, Sc5d, Sec16b, Sema3a, Sgo1, Sgo2a, Shcbp1, Shmt2, Siah2, Sinhcaf, Ska3, Skp2, Slc18a2, Slc25a33, Slc2a10, Slc39a10, Slc7a11, Slc7a5, Smc2, Smc4, Smim3, Snrpa1,
Snrpd1, Snrpf, Spag5, Sparcl1, Spc24, Spc25, Spdl1, Spred3, Stard4, Stbd1, Steap1, Stil, Stmn1, Suv39h2, Tacc3, Tafa5, Tars1, Tcf19, Tex30, Timeless, Tipin, Tk1, Tm7sf2, Tmem74, Tmem97,
Tnfrsf12a, Top2a, Topbp1, Tpgs2, Tpx2, Trim30a, Trim59, Trip13, Troap, Ttf2, Ttk, U2af1, Ubash3b, Ube2c, Ube2t, Uhrf1, Upp1, Usp1, Usp17la, Vmn1r43, Wdhd1, Zfand4, Zfp101, Zfp367, Zfp40,
Zfp946, Zgrf1, Zwilch
